# LJP006 LNCAP 24H-QL-XII-47-0.12

Organism: Homo sapiens
Source: Enrichr library LINCS L1000 Chem Pert
Set type: genes differentially expressed after treatment with a drug or compound
Resource: https://clue.io/

Up-regulated or higher (83):
- ABCA1 (ATP binding cassette subfamily A member 1)
- ADGRG2 (adhesion G protein-coupled receptor G2)
- ADIRF (adipogenesis regulatory factor)
- AKR1C1 (aldo-keto reductase family 1 member C1)
- AKR1C2 (aldo-keto reductase family 1 member C2)
- AKR1C3 (aldo-keto reductase family 1 member C3)
- ARL4C (ARF like GTPase 4C)
- BAMBI (BMP and activin membrane bound inhibitor)
- BCAM (basal cell adhesion molecule (Lutheran blood group))
- C1R (complement C1r)
- CCL4 (C-C motif chemokine ligand 4)
- CCL5 (C-C motif chemokine ligand 5)
- CDKN1A (cyclin dependent kinase inhibitor 1A)
- CELF2 (CUGBP Elav-like family member 2)
- CFB (complement factor B)
- CLU (clusterin)
- COL9A2 (collagen type IX alpha 2 chain)
- COXFA4L2 (cytochrome c oxidase hypoxia associated subunit FA4L2)
- CPB1 (carboxypeptidase B1)
- CPE (carboxypeptidase E)
- CST4 (cystatin S)
- DDB2 (damage specific DNA binding protein 2)
- DICER1 (dicer 1, ribonuclease III)
- DNAJC12 (DnaJ heat shock protein family (Hsp40) member C12)
- EID1 (EP300 interacting inhibitor of differentiation 1)
- EMP1 (epithelial membrane protein 1)
- EPHX1 (epoxide hydrolase 1)
- FGFR3 (fibroblast growth factor receptor 3)
- FOSB (FosB proto-oncogene, AP-1 transcription factor subunit)
- GNLY (granulysin)
- GPNMB (glycoprotein nmb)
- GSTT1 (glutathione S-transferase theta 1)
- GZMA (granzyme A)
- GZMB (granzyme B)
- HES1 (hes family bHLH transcription factor 1)
- HLA-DQA1 (major histocompatibility complex, class II, DQ alpha 1)
- HMOX1 (heme oxygenase 1)
- HP (haptoglobin)
- ID2 (inhibitor of DNA binding 2)
- IDO1 (indoleamine 2,3-dioxygenase 1)
- IGFBP3 (insulin like growth factor binding protein 3)
- IGFBP5 (insulin like growth factor binding protein 5)
- IL32 (interleukin 32)
- ITGB1BP1 (integrin subunit beta 1 binding protein 1)
- KCNMA1 (potassium calcium-activated channel subfamily M alpha 1)
- KLF4 (KLF transcription factor 4)
- KMT5B (lysine methyltransferase 5B)
- LOC100505650
- LYPD1 (LY6/PLAUR domain containing 1)
- MID1 (midline 1)
- MMP7 (matrix metallopeptidase 7)
- MSLN (mesothelin)
- MXRA5 (matrix remodeling associated 5)
- NR4A2 (nuclear receptor subfamily 4 group A member 2)
- PAEP (progestagen associated endometrial protein)
- PALMD (palmdelphin)
- PLA2G2A (phospholipase A2 group IIA)
- PLBD1 (phospholipase B domain containing 1)
- PLPP1 (phospholipid phosphatase 1)
- RARRES1 (retinoic acid receptor responder 1)
- RBKS (ribokinase)
- RBM34 (RNA binding motif protein 34)
- RBP1 (retinol binding protein 1)
- REG1A (regenerating family member 1 alpha)
- RRAD (RRAD, Ras related glycolysis inhibitor and calcium channel regulator)
- SAT1 (spermidine/spermine N1-acetyltransferase 1)
- SIGLEC1 (sialic acid binding Ig like lectin 1)
- SLC39A8 (solute carrier family 39 member 8)
- SNAI2 (snail family transcriptional repressor 2)
- SOX4 (SRY-box transcription factor 4)
- SPON1 (spondin 1)
- SULF1 (sulfatase 1)
- TGFBI (transforming growth factor beta induced)
- TGM2 (transglutaminase 2)
- TM4SF1 (transmembrane 4 L six family member 1)
- TMEM45A (transmembrane protein 45A)
- TMEM47 (transmembrane protein 47)
- TP53I3 (tumor protein p53 inducible protein 3)
- TRD (T cell receptor delta locus)
- TRIB2 (tribbles pseudokinase 2)
- VCAM1 (vascular cell adhesion molecule 1)
- WFDC2 (WAP four-disulfide core domain 2)
- YPEL5 (yippee like 5)

Down-regulated or lower (70):
RPA2, PCLAF, CAPN3, DTL, TPD52, SORD, VIM, JCHAIN, BCL2A1, FGF1, MYBPC1, FEN1, POU2AF1, BRCA1, GINS2, IGKC, MCM2, CCNE2, MBP, MCM6, STMN2, CDC25A, EFHD1, EIF4EBP1, HMGB2,
CYP51A1, DIO1, EPHA3, SLC39A4, RRM2, RAB11FIP1, CDK2, IGL, FCGBP, MELK, NUP85, APP, IGKV4-1, HAT1, DKK1, PDIA4, GUSB, HACD3, HEY1, CLDN18, LSM4, TYRP1, BDH1, MCM10, RFC3,
ZDHHC6, NQO1, EBP, MCM7, MAD2L1, PCK2, CCNA2, MCM3, AZGP1, EMP2, SLC52A2, APOD, IMPA2, PCCB, ATAD2, PEX11A, IGHD, MCM5, HPGD, CENPU
